butacaine
Homo sapiens, DSigDB

Evidence: expression signature from Connectivity Map microarrays

Up in HL60 cells (1):
PTGER3
